CRCGN011_HEPG2_24H:L01
Homo sapiens, Harmonizome dataset Carcinogenome Chemical Perturbation Carcinogenicity Signatures

hc yellow 4 40.0 um perturbation at 24 h in HEPG2 (Carcinogenome)

Set type: small molecule perturbation
Association: gene-small molecule perturbation associations by differential expression of gene following small molecule perturbation
Measurement: gene expression by L1000 assay

Increased expression (20):
C2CD2, CIAO3, AGL, MYLK, STK10, NUDT9, TLR4, SPTAN1, NSDHL, BAD, HMGA2, ZDHHC6, PMM2, TBXA2R, MAGEA6, DHX29, RALB, RUFY1, OSBP, ITGA6

Decreased expression (26):
PKIG PPP2R5E NT5DC2 KDM3A PCCB UGDH MAP7 RPS5 COG2 CD58 GNAS NR2F6 ACAA1 GRWD1 CIRBP OXA1L CA7 SNCA TOPBP1 FASTKD5 TMBIM4 GDF15 ATP8B1 EIF5 ZNF274
CST8
